Gene set: MGS1213 Murine age8wk gastroc tenotomized d2 v casting immobilized d2 GSE25908
Species: Mus musculus
Database: Enrichr library SysMyo Muscle Gene Sets
Study: GSE25908
Set type: genes differentially expressed in disease samples or models against controls
Resource: http://sys-myo.rhcloud.com/

Up-regulated or higher (192):
Bach1 Polr1has Malat1 Tatdn3 Asb11 Dpy30 Ddx6 Uckl1 Ccnl1 Ankrd12 H2bc6 Znhit3 Pals1 Alkbh5 Dpp9 Ankrd24 Hacd1 Zbtb47 Ubxn2a Ak6 6430571L13Rik Cnep1r1 H4c9 Map3k4 Ttn
Rccd1 Dop1b Usp2 Jph2 Coa6 Jak1 Nrtn Ppm1l Pfdn6 Mrpl51 Polk Zfp329 Mn1 Mtg2 Pop5 Srf Rpp21 Atg4d Ggnbp1 Zbtb12 Cib2 Sspn Nme6 Thrap3 Snrk
Wnk1 Kcnb1 Zbtb7a Smim19 Zbtb20 Rapsn Pde4a Rbm28 Palld Dab2ip Stk40 Lrrc20 Lhpp Ptpn21 Mypop St3gal3 Srrm2 Iftap Cry1 Rtkn Desi2 Asb10 Klf7 Golm1 Akap9
Gdap1 Popdc2 Mkks Fus Avil Osbpl6 Ctcf Npepps Fam78a Pgm2l1 Kdm6b Comtd1 Camk2g Popdc1 Pcgf5 Tmem141 Jak2 Hspe1 Abcb4 Lingo3 Macroh2a1 Rabl6 Gigyf1 Slco5a1 5730455P16Rik
Podxl2 Hsf1 Dhcr7 Sobp Celf2 Pdap1 Dhrs7c Ctdnep1 BC003331 D8Ertd738e Dcun1d2 Ss18l2 Mlxipl Nfia Spr Chd4 Per2 Isoc2b Sdr39u1 Psmg1 Kcnj12 Cmc2 Rnf122 Pgcka1 Uqcc3
C2cd2 Rnf157 Xrcc5 Smarcd3 Angptl6 Rex1bd Dagla Smim26 Jarid2 Npepl1 Zbtb4 Speg Kcnn2 Tab2 Tmtc1 Oma1 Eef1akmt1 Uqcr10 Rhbdl3 Cd99l2 Lppos Zfhx3 Abhd16a Tfb1m D430041D05Rik
Traf3ip2os1 Pigyl Zfp612 Mettl23 Lrig1 Gpatch4 Bcs1l Adap2 Mrps15 Capn3 Msi2 Mtln Grk3 Mbnl1 Timmdc1 C8g Fdx2 Nkain1 Meg3 Taf12 Aurka Tpd52l1 Phkg1 Mrpl55 Mrtfa
Ttc3 Dusp8 2810414N06Rik Prkag3 Det1 Cdh4 Map2k6 Smim11 BC023829 Pde6d Ndufaf8 Dnajc21 Igkv4-57 Atp13a5 Cox7a2l Prpf40b Rnf150
